Cardiomyopathy C0878544 human GSE5406 sample 88
Homo sapiens, Enrichr library Disease Perturbations from GEO

Study: GSE5406
Set type: genes differentially expressed in disease samples or models against controls
Resource: http://www.ncbi.nlm.nih.gov/geo/

Up-regulated or higher (291):
EMC2, CPT2, PDLIM3, LHFPL6, SEC31A, TRMT5, ERLIN2, SCUBE2, NIBAN1, EPB41L2, UBQLN2, PLA2G4C, OGN, MGAM, ARMCX1, MATN2, APLNR, ECM2, HTRA1, ATP1A3, PROM1, CXCR2, IER2, RPS4Y1, MFAP4,
EIF3CL, TUBA1A, RGS5, THBS4, AUTS2, PDE1A, NIT2, RBM10, ADD3, MYOM2, YEATS2, HPRT1, STK38L, ANK1, ANOS1, HBA1, PSMB10, CTSK, HSPA2, ITIH5, NDN, PDGFD, IFIT1, FBLN2, CFHR1,
MAGED1, ANXA4, DPM1, OMD, PHF11, FUCA1, CXCL14, CCL3, WASHC2C, PPP1R12B, ZBTB16, ZNF189, EFEMP1, LTBP1, PLBD1, SSPN, UGT2B4, DDX3Y, CRY2, THBS2, ADA2, VCAN, C6, IFI44L, ANP32E,
NPPB, IFIT3, NBEA, PDGFC, COL21A1, BTN3A2, ANKMY2, DSC1, FOSB, IVNS1ABP, FNBP1L, GPRASP1, BASP1, VTN, FZD7, HERC6, PPDPF, IER3, MXRA5, PCOLCE2, MOAP1, NUCB2, MOXD1, CXCL12, COLEC12,
FCGRT, ARMCX3, ODC1, FCGR3B, IDI2-AS1, LAMB1, SH3GL2, PCOLCE, CPE, ENPP2, CORIN, SPARC, GATM, EHD3, LOXL1, KLHL7, EIF1AY, TLN1, LRRC17, CETN3, HLTF, HMGCL, PLAC8, SLC25A20, PSD3,
SPATA20, PKM, TPCN1, EGR1, PPT1, MCM6, SPG11, PALMD, EVL, MAGED2, RNF146, HBD, DEFA3, IL32, NREP, UFSP2, GSAP, SLC27A6, F2R, MTR, FGF1, NAP1L3, FSTL1, SERPINE2, SYNPO2L,
CILP, HMGN2, VNN2, HBB, TMEM176B, PCCB, RSAD2, FBN1, GTF2H5, CHKB-CPT1B, FCGR2A, MNDA, ALDH9A1, NUDT3, CCN2, COL5A1, P2RY13, CHST15, GLT8D2, IL18RAP, NUP37, ARHGDIB, THYN1, TAF15, OLFML3,
COL15A1, F5, ANXA6, MX2, LTBP2, HBG2, ASMTL, FMOD, JAK2, CCL8, COL1A2, PLXDC1, SUCLA2, HMGB2, SLC25A11, CTSH, ABCA8, BCL2A1, SLC30A1, SFRP1, PHLDA1, LOC100507328, EPHX2, ZNF423, EIF4EBP3,
WFS1, EDNRA, BGN, PDK4, SH3BGRL, NCF2, PLSCR4, ASPN, COL16A1, HLA-B, HEG1, DENND1B, TRIM22, AP3M2, CTSD, COL3A1, TM7SF2, FGF14, MX1, LUM, ALDH5A1, PRDX4, DCP2, GLRX, CYP2J2,
EPM2AIP1, FAM13A, CTSO, RETREG1, RNASET2, TPPP3, GTF2E1, FGF12, DENND10, KIT, USP9Y, CD74, GALNT11, ADAMTSL3, FHOD3, GLOD4, SPOCK1, TMSB4X, FAP, DPYSL3, HSPB6, COLQ, CTF1, PTN, THAP12,
HLA-DPB1, FBXO40, COMP, NPPA, RGS2, RCBTB2, TAPBPL, DIRAS3, HMGN1, ALAS1, BEX1, VEGFB, AP2B1, FRZB, LSP1, SORL1, DLST, ISLR, COL5A2, ITFG1, TNNI1, F3, HSPA5, LAPTM4B, S100P,
CRYM, LRRC49, COL1A1, ARMH3, GSTT1, PPP1R3C, ADH5, TXNIP, TNXA, TMEM185B, DELE1, STAT4, ARMCX2, ARHGAP15, TIE1, MPI

Down-regulated or lower (309):
AASS ABHD5 ABL1 ACE2 ACKR1 ACKR3 ACSS3 ACTA1 ADAMTS1 ADH1B AKR1C1 AKR1C2 AKR1C3 AMD1 ANKRD1 ANKRD2 AOX1 AP1S2 APOD AQP3 AREG ASNS ATF4 ATP1A1 ATP1A2
ATP1B1 ATP1B3 ATP2A2 BAG2 BAMBI BCL2L1 BCL6 BCL7B BLM BRD4 C1orf21 C1QTNF1 C3 C4A CADPS2 CALU CBS CCDC69 CCNG1 CCT2 CD14 CD163 CD59 CDC37L1 CDH19
CDK2AP2 CDKN1A CDV3 CEBPD CERS6 CHN2 CHORDC1 CITED2 CLDND1 CLIC4 CLIP1 CLTB CLU CMC2 CNN1 COA4 COBL COQ8A COX17 CRIM1 CRISPLD2 CSDC2 CYP4B1 DAZAP1 DDX39A
DERL1 DLG1 DLK1 DMPK DNAJC15 DUSP1 DUSP13B DVL1 EGLN1 EHBP1L1 EIF1AX EMC6 EMCN EMP3 ENTR1 EOLA1 EPN3 ETNPPL FADS3 FASN FCN3 FERMT2 FGF7 FKBP4 FKBP5
FLII FLNC FOSL1 G0S2 GAREM1 GCLM GEM GLRX2 GLUL GMPR GNL3 GNMT GOLT1B GPD1L GPX3 GRAMD2B GSE1 GTF2IRD1 GTPBP6 H2AC19 H2AZ1 H2BC5 H2BC6 HERC2P9 HMOX2
HOPX HSP90AA1 HSPB2 HYAL2 IARS1 IFITM3 IFRD1 IGHG2 IL33R ILRUN IRS1 IRS2 ITGA5 ITPRID2 JTB JUP KCNIP2 KCTD12 KLF4 KLHL21 KLHL3 KLHL41 KPNA2 LAD1 LAPTM5
LARP6 LINC00312 LMCD1 LOC653513 LPIN1 LRRC59 LSAMP LYVE1 MAFF MAP1LC3B MAP2K1 MAP3K6 MARCHF5 MARK3 MBNL2 MEIS1 MEIS2 METTL22 MFHAS1 MID1IP1 MKNK2 MMP23B MPP3 MRPL34 MT1M
MT1X MTCH1 MTFR1 MTHFD2 MTUS2 MXI1 MYL7 MYO16 MYOT NAA15 NACC2 NAMPT NCAM1 NDRG4 NFIL3 NID1 NKX2-5 NNMT NOS3 NPTX2 NQO2 NRAP NT5DC2 NUDT4 OGDH
OPN3 ORMDL2 P2RX5 PALLD PCNT PDZD2 PLA2G2A PLEKHO1 PLIN2 PLP2 PODXL POGLUT1 POLE3 POLR1D POPDC3 POR PPL PRDX6 PSME4 PSPH PTP4A2 PTP4A3 PTS PXMP2 QSOX1
RAB9A RABAC1 RAD1 RAI2 RAMP1 RANGAP1 RARRES1 RBFOX1 RBP4 RCAN1 REV1 RHOC RHOT1 RNF14 RWDD1 S100A8 S100A9 SAA2 SAMHD1 SCD SEC61A1 SELENOT SELENOW SERPINA3 SERPINE1
SGK1 SH3BGR SIK1 SLC19A2 SLC1A3 SLC22A5 SLC25A12 SLC38A2 SLC39A14 SLC6A8 SLC7A6 SLCO2A1 SLCO4A1 SNRPB SNX7 SORT1 SOS1 SOX18 SRGN SRPX SS18L2 STAT3 STEAP3 STIP1 SUN2
SYNE2 TEAD4 TGFBR2 TGFBR3 TGM2 THBS1 TIMP1 TIMP3 TIMP4 TMEM127 TMEM38B TMEM45A TNFRSF11B TPRKB TPST2 TRDN TRIM8 TSPYL2 TUBA3C TUBA3D TUBA4A TUBG1 TXNRD1 UAP1 UBE2S
UBFD1 UGP2 VEZF1 VPS13D VSIG4 XIST XRCC4 YARS1 YBX3
